Organism: Homo sapiens
Source: Harmonizome dataset CMAP Signatures of Differentially Expressed Genes for Small Molecules
Set type: small molecule perturbation
Association: gene-small molecule associations by differential expression of gene following small molecule perturbation
Measurement: gene expression by microarray

Increased expression (99):
ABHD2, ABI2, ADD1, AKAP7, APOBEC3C, APOC1, AQP6, ARHGEF16, ARL1, ARRB2, ARSB, ASPH, B3GNT2, BPIFA1, CAST, CCPG1, CDHR2, CEP131, CHGB, CHN2, CITED2, CLIC4, CRELD1, CTRL, CUL3,
CUL4B, CXCL12, CYB561, DBP, DNAJB12, DUSP13B, ELMO2, ENOX2, ENTREP1, FLI1, GLRA2, GLUL, GPX2, HBB, HOOK2, IDH3G, INPP4A, IQSEC2, KAT6B, KAT8, KBTBD4, KDELR3, KIR2DL5A, LAMP1, LTB4R,
MAGOH2P, MAGOHB, MAP2K4, MAP2K5, METRN, MOB1A, MYT1, NT5M, OR1D2, PAK2, PAX1, PC, PCSK1N, PECAM1, PEX14, PICALM, PIMREG, PKP3, PLD2, POFUT1, PRELID3B, QTGAL, RGS14, RIN3, RNASE3,
SCAMP1, SEMA3G, SLC25A14, SMA4, SMG1, SOS2, SRD5A1, SRP14, STBD1, TES, TNFRSF13B, TNFSF9, TPR, UBQLN4, USF2, VPS13D, WDR76, WNT10B, YKT6, ZC3H7B, ZNF117, ZNF224, ZNF551, ZNF79

Decreased expression (98):
TCTN2 CRYL1 CCDC6 CAAP1 MCM10 MRPL33 CPOX AGL GMEB1 UNKL PFKFB3 GPATCH2 OVGP1 EOLA1 RPUSD2 PABPC3 RNASEL NDEL1 ZNF652 POTEKP KIFC1 NEK11 SDHAF3 LZTR1 NRBP1
ASCC1 PWP2 ATXN2 LIMA1 SMNDC1 GRINA TK1 TWNK AVEN UROS MRPL19 ZNF32 SMAD7 RPS14P3 PEPD GPN2 TRIM8 USB1 POLI BATF3 BCL7C MTHFD1 SMCO4 FBXL4 TRAPPC11
UBE2NL GTPBP6 BAG3 FTO MPP3 DUSP12 DDX39A WDR3 TRIM26 XBP1 ZFAND3 ZNF14 CYTH2 RAP1A DCAF6 CD320 NECAB3 FANCL A1CF GSR FANCF ABHD3 TIMCC CCDC86 CYCS
NRIP3 DEAF1 BCCIP HMGB3P1 TMPRSS6 WDR82 PCNA CDKN1A DCUN1D2 F13A1 SP3 ATAD2B CTDP1 TAF15 RLIG1 ZCCHC8 MTERF3 NFU1 ABITRAM ABCF3 WT1-AS GATC PEMT

Gene set: hydroxyzine-2024
